Organism: Homo sapiens
Source: Harmonizome dataset CM4AI KOLF21J CRISPRi Gene Perturbation Atlas
Set type: gene perturbation
Association: gene-gene perturbation associations by differential expression of gene A following perturbation of gene B
Measurement: gene expression by RNA-seq

Increased expression (226):
AOC3 CDHR5 SPMIP7 TSNAXIP1 CEACAM16 CCDC175 MMD2 TNNI1 TNFRSF6B THAP5 PKP1 CASP4 AZGP1 OSR2 ARHGAP36 CFHR3 OR52A5 RAI2 TMPRSS11A HRH1 CD274 NAPSA SPOCK2 CARD18 SLC5A6
PIWIL1 SLC26A7 FNDC7 KCNMB1 TAL2 MAGED4 TCFL5 TMEM121 NPIPA7 GNRHR COQ7 DAAM2 IL2RA TAS2R10 PRDM16 CAPS PRSS36 F2 ANKRD34A GCKR TPSD1 GNAT3 FSCN2 MS4A14 UBA7
GLRA3 PSCA CRH ZNF354A MRC1 SCARA5 LY6S GBP1 UNC93A MCHR1 PROP1 MGAT4D OR2T8 SLC2A5 ADRB1 TMEM40 CLDN2 ANGPTL8 ALPG EXOC1L C8orf90 LOC124903233 GLYATL1B TEX13C H2BW1
DUSP29 DIPK1C JAML SEPTIN9 HSPA6 MYL10 TSPAN5 RUNX3 IL4 CACNA1S NPIPB9 CXCL16 C3orf80 NXPE4 NXPE2 ODAD1 KLHL33 SLC9A3 SLC12A3 GPR37L1 UGT2A1 ASIC3 PGA5 SAA2 SASH3
SBSN CELA2A NR0B1 CCR7 PCDHA8 WNT7B WNT2B FBXO47 TMIGD3 C9orf57 PRRX1 CROCC2 TTC16 CARNS1 PRPH FUT7 FUT6 RNF222 WFDC10A LCP2 SVOP RHAG FHIT SERPIND1 CATIP
C8orf89 ALDH3B2 AGXT2 LMOD2 FAM177B BPIFB1 TAT CXCR5 CXCR4 AQP6 CYP26B1 KCNS2 CNTF KCNK3 FNDC8 RPA4 HGFAC PHOSPHO1 TBX1 TPH1 SMCO3 FAM81B NMBR GSC2 PDCD1LG2
NPR3 R3HDML PITX3 KLHL10 FAIM2 THSD1 PHACTR3 HLA-DQB2 RTP4 HAND1 SLC22A7 GOLGA8T CHRNA10 TMEM52B DBH IL9R THEM5 FGG AICDA HTR1B C10orf90 SLC22A31 CISH GREM1 PF4V1
IRX5 ALDH3A1 HMGB4 ASCL1 NLRP2 LPO POPDC2 GRID2 CAMLG CHURC1 TJP2 ZNF221 LRRTM1 ZNF429 PPP2R2D KCNH5 PNMA3 ARHGAP32 SKIL MSI2 SACK1A WDHD1 YME1L1 HMSD CASP6
SLC29A4 GRIK2 RNASEK TCEAL4 PPP1CC NUDT14 THEM4 RPL24 KIF24 DNAJC13 GBF1 NCOA4 P3H2 ZKSCAN4 RMDN1 PPP1R17 CHMP4B OSTF1 UGGT1 MTCL3 NRXN3 CEBPZ CHSY1 ALKBH1 SMARCA1
PLXDC2

Decreased expression (106):
EGLN3, WSCD2, POLR3H, IL20RA, FAM167B, HTRA3, INSR, GMDS, TP53TG5, DHRS7B, KAT2A, NR1I2, GPR161, MGAT4B, GLDN, PFN2, UNC13D, GCNT2, WDR91, CENATAC, BSG, SCN2A, KCNT2, ARRB2, PAPOLG,
LRRC39, AOAH, ERCC4, MYO3A, HLF, RABL2A, ZNF43, GALNT9, CPLX4, C1orf146, OC90, NAA11, SLC46A2, CYP26A1, CTRL, PDE6C, MOGAT3, TMEM215, POM121L2, GABRR2, CRHR1, XK, TRHR, FBXO41, GDPD3,
KY, WNT2, ANKRD63, RAB40C, NPPA, ADRA1A, POLR2J3, CD48, VMO1, TIMD4, KIRREL2, TRAK2, GPR162, ADGRG3, TTC21B, PBRM1, MIEF2, TIMP4, ZFP82, CCNP, SMURF2, NRN1L, AIG1, GPR156, MAP4,
DEGS2, TM7SF2, XKR7, PPP1R12A, FBXW9, ATP8B3, PDE6D, NSMCE4A, TNPO2, PIKFYVE, PPARGC1B, EPSTI1, DRAP1, MRPS9, CITED2, DUSP7, HCN1, TP53BP2, TIMM50, GALNT6, SNED1, ZNF182, BMP6, BLOC1S3, SHROOM2,
MGAT2, PDGFRL, NAP1L2, CDK12, LRRC20, ERLEC1

Set: SHISA4
shisa family member 4 (NCBI Entrez Gene Database, 149345)
